Organism: Homo sapiens
Source: Enrichr library HDSigDB Human 2021
Set type: gene signatures collected for Huntington's disease research
Resource: https://www.hdinhd.org/

Genes (160):
ADO, AFG2A, AGGF1, AKIRIN2, ANAPC10, ARPC2, ASAH1, ATG12, ATG4B, ATG5, B3GNT2, BCCIP, BFAR, BRIX1, BZW2, CAAP1, CBLN2, CCDC43, CCT3, CCT5, CCT7, CDK8, CDV3, CETN2, CFDP1,
CHST10, CNIH4, CNOT2, COP1, COPS8, COQ5, CYB5R4, DDX20, DDX47, DPYSL2, DYNLL1, EBP, ECD, EED, EEF1AKMT1, EIF5B, ENSA, ERGIC1, ERO1B, ERP44, FARSB, FTSJ1, GET1, GSKIP, GTF2H1,
H3C13, H3C14, H3C15, HACD3, HEATR3, HS3ST2, IFRD1, INAFM2, ING2, INTS12, KCTD6, KIAA1191, LDHA, LLPH, LSM1, LSM14B, LTV1, LYAR, MAX, MBD2, MED10, MED6, MKKS, MKRN1, MKRN4P,
MLX, MRPL18, MRPL51, MRPS17, MRPS22, MRPS25, NAA35, NAP1L4, NCBP2, NCBP2L, NDUFAF4, NDUFAF5, NOCT, NSUN2, NUFIP1, OSTC, PAK1IP1, PARP6, PCBP2, PHAX, PITPNB, PJA1, PNRC2, POGLUT1, POLB,
PPP1CA, PPP1R8, PSMC5, PSMD2, PSMD5, PSMD7, PSME3, PTDSS1, PURG, PWP1, RAB35, RAB3IP, RAB5IF, RABGEF1, RAP1B, RAP1BL, RBMX, REXO2, RGS2, RIT1, RNF149, RNF19B, RPN1, S100A10, SAE1,
SAT1, SDHAF2, SEC11A, SF3A3, SLC37A3, SMARCE1, SNX3, SRSF3, SRXN1, SSR2, SSRP1, TADA1, TFG, THAP1, TMEM87A, TPD52L2, TPM3, TRA2B, TRIAP1, TSC22D1, TSPAN12, TTC1, TUSC2, UBA5, UBAC1,
UBE2B, UBE2F, UBE2H, UBE2Q1, UBE2Z, USP39, UTP18, WDR36, YTHDF2, ZDHHC3

Gene set: Cortex RNA M40 Module (Mediumpurple3) PMID26900923
Study: PMID:26900923
